Organism: Homo sapiens
Source: Enrichr library LINCS L1000 Chem Pert Consensus Sigs
Set type: genes differentially expressed after treatment with a drug or compound
Resource: https://maayanlab.cloud/sigcom-lincs/#/Download

Up-regulated or higher (246):
ACSL1, ACTA1, ACTC1, ADCY1, ADIRF, AHNAK2, AKR1C1, AKR1C2, AKR1C3, ALCAM, ALDH1A3, ALOX15B, ALOX5, AMIGO2, AMOTL2, ANK2, ANXA1, ANXA4, APOD, AQP3, ARG2, ARHGAP29, ARNT2, ASAP2, ASPH,
ATP1B1, ATP2A2, ATP6V1D, BHLHE41, BMP4, C2CD5, C4BPA, CA12, CAMK2N1, CAND2, CAP2, CARD10, CAV1, CAV2, CCN2, CD36, CD40, CDK1, CFD, COBLL1, COL14A1, CRABP2, CRYAB, CSGALNACT1, CSRP2,
CXCL14, CYFIP2, CYP1B1, CYP4B1, DEGS1, DES, DGKA, DKK1, DOCK9, DUSP6, EEF1A2, EFR3A, EML1, ENO3, ENTPD4, ESR1, FBLN1, FBLN2, FHL1, FHL2, FIS1, FKBP4, FLNC, FLRT3, FNBP1L,
FST, FUT1, FXYD3, FYCO1, GDF15, GNA15, GNAI1, GNG11, GNG12, GOLGA8A, GPNMB, GRAMD1C, GRB14, GREM1, GSDME, GSTM3, GUSB, HACD2, HBB, HGD, HNRNPH3, HOXC6, IFI27, IFI6, IGFBP3,
IKZF1, IL1B, IPO13, IRF9, IRS1, ITIH5, KAT2B, KLHL41, KRT23, LACTB2, LAMP5, LIMCH1, LOXL2, LPAR2, LY6E, LYZ, MAN1C1, MAOA, MB, MBP, MDK, MEIS1, MEST, MET, MFAP5,
MGLL, MN1, MORC4, MTUS1, NFATC3, NINL, NIT1, NNMT, NPTX2, NRCAM, NRIP1, NVL, NXN, OPN3, ORMDL2, OSBPL3, PCOLCE2, PDE10A, PDE1A, PDE4DIP, PDGFRL, PDLIM3, PDLIM5, PEG10, PERP,
PEX11A, PFKM, PFN2, PHLDA3, PIK3C2B, PKIA, PLA1A, PLAAT3, PLAAT4, PLEKHA5, PLEKHM1, PLS1, PLXNB2, PNMA2, PPL, PPP1R3C, PRIM1, PTGIS, PTPRM, PXDN, RAB8A, RAMP3, RBPMS, REEP1, RIN2,
RLN2, RPS27L, RPS6KA2, RTN1, RTN2, RUFY3, RYR1, S100A4, S100A8, SAMD4A, SCGB1D2, SCGB2A1, SCGB2A2, SCUBE2, SDC1, SERPING1, SGK1, SLC25A4, SLC38A1, SLC3A1, SLC46A3, SLC4A7, SLC7A8, SLN, SMPX,
SPAG16, SPOCK1, SPON2, ST6GALNAC2, STK39, SULT1C2, SYNM, TBC1D9, TES, TFPI2, THBS4, TM4SF4, TMCC1, TMEM243, TMEM45A, TMPRSS3, TNFRSF21, TNNC1, TNNT1, TOB1, TOP2A, TPBG, TPD52L1, TPM2, TPPP3,
TRAPPC3, TSPYL5, TTC28, TTC39A, TTN, TULP3, UCP2, VLDLR, WSB1, YBX3, ZBED2, ZBED5, ZBTB18, ZBTB20, ZFPM2, ZHX2, ZKSCAN7, ZMAT3, ZNF395, ZNF423, ZNF586

Down-regulated or lower (243):
A2M, ACTA2, ACTB, ACTN1, AFG3L2, AGT, AK4, ALAD, ANXA6, AP1S1, APBB2, APOBEC3B, AQP4, ARG1, ARHGDIA, ARPC5, ASCL1, ATP5F1C, AZIN1, AZU1, BAMBI, BBOX1, BPI, BSG, BSPRY,
CA2, CALB1, CAPRIN1, CAPZB, CCK, CCNB1, CCR7, CD177, CD74, CDC20, CDC42, CDCA4, CEACAM1, CEACAM8, CHEK1, CHMP1B, CKB, CKS2, CLASRP, CLCA1, CLDN8, CLEC11A, CLEC5A, CLIC4, CLNS1A,
CNN3, CNOT4, COCH, COG7, COL18A1, CRK, CSNK1D, CST3, CTSG, CXCL13, CXCL3, CXCL8, DEFA4, DHCR7, DNAJB1, DNAJB6, E2F2, EAF2, EAPP, EHF, EIF4A3, EIF5, ELANE, ELAVL1, ENC1,
ENO1, ENPP2, EPCAM, EPHB2, ERF, FABP1, FAM117A, FAM171A1, FASN, FERMT1, FOXG1, FRAT2, FTL, GANAB, GLRX5, GNA13, GNAI3, HACD3, HBD, HERPUD1, HGS, HIPK3, HLA-A, HLA-B, HMGCS1,
HNMT, HSP90AA1, HSP90AB1, HSPA1A, HSPA6, HSPB1, HSPD1, IARS2, ID3, IDI1, IFITM1, INSIG1, INTS3, IPCEF1, IRF4, IRF8, ITGAE, IVNS1ABP, KCTD5, KHSRP, KPNA4, KPNB1, LILRA2, LMNB1, LMO4,
LRRC59, LTF, MAGT1, MARCKS, MED24, MED6, MEX3D, MGAM, MMP12, MMP7, MMP9, MPO, MRPL12, MS4A3, MSMO1, MT1HL1, MTA1, MYB, MYLK, NDC1, NDFIP1, NME4, NOX1, NPM1, NR2F1,
NR4A3, NRGN, OAZ1, OLFM4, PADI2, PADI4, PAK1, PARL, PCK1, PEA15, PELI2, PGAM1, PGGHG, PGK1, PKM, PLAT, PLP1, PMP2, POLE3, POMP, POSTN, PPA1, PPID, PRKAR2B, PRMT1,
PRPF19, PRPF4, PRR7, PRTN3, PSMB3, PSMB7, PSMD3, PTBP1, PTBP3, PTPN22, PTPRO, PTX3, PYCR1, RAD23B, RBM3, RELB, RGS1, RHOB, RMND1, RPL35, RPS4Y1, RPS5, RSL1D1, SAT1, SATB2,
SCD, SELENOP, SERPINA1, SERPINB10, SET, SHC1, SINHCAF, SLC26A3, SLC2A3, SLC5A6, SLC7A11, SMAD4, SMAD7, SNRPB, SPON1, SPP1, SPTSSA, SRSF1, STUB1, TAGLN2, TARP, TFPI, THBS1, TIMP3, TMEM158,
TNFAIP2, TNFSF10, TPM4, TRIM28, TSPAN4, TUBB2A, TYRP1, U2AF1, UBE2M, UBE2S, VCAM1, VSNL1, WAC, WNT5B, YME1L1, YWHAE, ZFAND5, ZNF207

Gene set: AVN-944
